Set: CPC006 SKM1 6H-BRD-K52075040-44.4
Species: Homo sapiens
Database: Enrichr library LINCS L1000 Chem Pert
Set type: genes differentially expressed after treatment with a drug or compound
Resource: https://clue.io/

Up-regulated or higher (155):
TBC1D9B, NSUN6, PKP3, CCL25, CEP76, PLCE1, EPOR, RETREG2, KLHL26, ATP6V1E1, AKT2, CORO1A, CLIP1, ITGA4, CPN2, SLC19A4P, ACTG1, TRIB3, ARAP2, EMILIN1, INVS, TJAP1, CLEC16A, GTF2F1, DMWD,
AAGAB, HSPH1, CNTNAP2, C2CD5, ARIH1, IL17RC, DKFZP434A062, CALM3, MLEC, FZR1, ACAA2, EDA, AIRIM, CCR3, KCNK5, TCP11L1, SNCA, ELK4, PLPBP, BMP10, PKLR, CLEC11A, AURKA, BTN3A3, SPACA9,
GPER1, IL13RA1, LOXL1, CALY, ENSA, APBA1, CAPRIN1, MPZL1, CDHR1, DPP4, FHIP2B, SLC14A2, ST3GAL5, DENR, CEP68, EAPP, IFT122, WDR26, CAPN11, DTL, SMC1A, DSG2, CNTN1, ASRGL1, ANK1,
DOCK6, B3GALT1, NR0B1, DAP, ZNF586, IPO9, HIGD1B, RNF34, DPM2, NEMP1, C1orf35, SMYD3, ERLIN1, HOMER2, TMEM258, RABL6, TRIM13, NCK1, NTRK2, RITA1, AMZ2, CYP51A1, DDX18, CCL2, TBKBP1,
ABCD3, AMIGO2, AP2S1, CD93, DBI, CCT6A, UBQLN2, GJB3, MIA2, MELK, ADH5, MPC2, EFNB2, CAPN10, RFC2, HSP90B1, AKAP8L, COPZ1, CDH3, PTK2B, ALDOB, ANXA2P2, C11ORF48, ERG, CCT8L2,
KATNA1, NUDT9, KLF9, PTPRJ, IFNGR1, BAG4, DTNB, DICER1, HIVEP1, CLU, ACTL7A, NR0B2, NRP2, KXD1, IGHM, KIAA0319, ETV2, CFH, FBXO9, MRM2, CNKSR1, TLCD3A, STIMATE, CTSL, PHGDH,
CLDN15, ADCYAP1, UBE2C, HECA, CCZ1

Down-regulated or lower (122):
- ZNF862 (zinc finger protein 862)
- CD6 (CD6 molecule)
- CD27 (CD27 molecule)
- HAND2 (heart and neural crest derivatives expressed 2)
- GABRA4 (gamma-aminobutyric acid type A receptor subunit alpha4)
- ZNF451 (zinc finger protein 451)
- CHMP6 (charged multivesicular body protein 6)
- IL16 (interleukin 16)
- KIAA0319L (KIAA0319 like)
- DNAJB6 (DnaJ heat shock protein family (Hsp40) member B6)
- LOC100499177
- ARF1 (ARF GTPase 1)
- APOBR (apolipoprotein B receptor)
- CHAT (choline O-acetyltransferase)
- EXTL3 (exostosin like glycosyltransferase 3)
- CDH19 (cadherin 19)
- EPAS1 (endothelial PAS domain protein 1)
- QTGAL (queuosine-tRNA galactosyltransferase)
- CDC14B (cell division cycle 14B)
- AHCYL2 (adenosylhomocysteinase like 2)
- IL13RA1 (interleukin 13 receptor subunit alpha 1)
- PAIP1 (poly(A) binding protein interacting protein 1)
- API5 (apoptosis inhibitor 5)
- GRIA3 (glutamate ionotropic receptor AMPA type subunit 3)
- FBXO9 (F-box protein 9)
- RREB1 (ras responsive element binding protein 1)
- TMEM242 (transmembrane protein 242)
- DHX29 (DExH-box helicase 29)
- CLCNKB (chloride voltage-gated channel Kb)
- ENPP1 (ectonucleotide pyrophosphatase/phosphodiesterase 1)
- NRAS (NRAS proto-oncogene, GTPase)
- NIPSNAP2 (nipsnap homolog 2)
- MBD2 (methyl-CpG binding domain protein 2)
- ATP6V0C (ATPase H+ transporting V0 subunit c)
- ARL6IP4 (ARF like GTPase 6 interacting protein 4)
- TPD52L2 (TPD52 like 2)
- ESRP2 (epithelial splicing regulatory protein 2)
- GTF2E2 (general transcription factor IIE subunit 2)
- EIF1AX (eukaryotic translation initiation factor 1A X-linked)
- ZNF821 (zinc finger protein 821)
- DCAF8 (DDB1 and CUL4 associated factor 8)
- DPP6 (dipeptidyl peptidase like 6)
- ADRA1A (adrenoceptor alpha 1A)
- KCNJ12 (potassium inwardly rectifying channel subfamily J member 12)
- APEH (acylaminoacyl-peptide hydrolase)
- ABHD2 (abhydrolase domain containing 2, acylglycerol lipase)
- AOX1 (aldehyde oxidase 1)
- RXYLT1 (ribitol xylosyltransferase 1)
- LAMA3 (laminin subunit alpha 3)
- CDK16 (cyclin dependent kinase 16)
- BLTP2 (bridge-like lipid transfer protein family member 2)
- LPGAT1 (lysophosphatidylglycerol acyltransferase 1)
- FLNB (filamin B)
- MACF1 (microtubule actin crosslinking factor 1)
- MAPKBP1 (mitogen-activated protein kinase binding protein 1)
- TMEM230 (transmembrane protein 230)
- ST6GAL1 (ST6 beta-galactoside alpha-2,6-sialyltransferase 1)
- NFIB (nuclear factor I B)
- CREB3L1 (cAMP responsive element binding protein 3 like 1)
- FXR1 (FMR1 autosomal homolog 1)
- LHCGR (luteinizing hormone/choriogonadotropin receptor)
- GATA3 (GATA binding protein 3)
- HLA-DRA (major histocompatibility complex, class II, DR alpha)
- DDX18 (DEAD-box helicase 18)
- RUVBL1 (RuvB like AAA ATPase 1)
- AKAP13 (A-kinase anchoring protein 13)
- ZXDB (zinc finger X-linked duplicated B)
- OPLAH (5-oxoprolinase, ATP-hydrolysing)
- HPGD (15-hydroxyprostaglandin dehydrogenase)
- SNTB2 (syntrophin beta 2)
- ECPAS (Ecm29 proteasome adaptor and scaffold)
- PIK3C3 (phosphatidylinositol 3-kinase catalytic subunit type 3)
- IVNS1ABP (influenza virus NS1A binding protein)
- SMNDC1 (survival motor neuron domain containing 1)
- ALDOA (aldolase, fructose-bisphosphate A)
- RAB11FIP2 (RAB11 family interacting protein 2)
- BMP1 (bone morphogenetic protein 1)
- TNIP1 (TNFAIP3 interacting protein 1)
- ATG2B (autophagy related 2B)
- GNA11 (G protein subunit alpha 11)
- RMC1 (regulator of MON1-CCZ1)
- DLGAP1 (DLG associated protein 1)
- HSPA1A (heat shock protein family A (Hsp70) member 1A)
- BEX4 (brain expressed X-linked 4)
- SESN1 (sestrin 1)
- DZIP1 (DAZ interacting zinc finger protein 1)
- APMAP (adipocyte plasma membrane associated protein)
- EFCAB11 (EF-hand calcium binding domain 11)
- AKR1C1 (aldo-keto reductase family 1 member C1)
- C14orf93 (chromosome 14 open reading frame 93)
- DYNC1I1 (dynein cytoplasmic 1 intermediate chain 1)
- CLEC1B (C-type lectin domain family 1 member B)
- CCDC59 (coiled-coil domain containing 59)
- PGRMC1 (progesterone receptor membrane component 1)
- COMT (catechol-O-methyltransferase)
- LINC00652 (long independently transcribed non-coding RNA 652)
- RAB27A (RAB27A, member RAS oncogene family)
- ABHD5 (abhydrolase domain containing 5, lysophosphatidic acid acyltransferase)
- COBLL1 (cordon-bleu WH2 repeat protein like 1)
- COASY (Coenzyme A synthase)
- CYP3A43 (cytochrome P450 family 3 subfamily A member 43)
- GABRE (gamma-aminobutyric acid type A receptor subunit epsilon)
- GABBR2 (gamma-aminobutyric acid type B receptor subunit 2)
- CWH43 (cell wall biogenesis 43 C-terminal homolog)
- ARHGAP33 (Rho GTPase activating protein 33)
- BPESC1 (blepharophimosis, epicanthus inversus and ptosis candidate 1)
- ADAMTS7 (ADAM metallopeptidase with thrombospondin type 1 motif 7)
- PSMG1 (proteasome assembly chaperone 1)
- CNOT8 (CCR4-NOT transcription complex subunit 8)
- NPR1 (natriuretic peptide receptor 1)
- NR5A1 (nuclear receptor subfamily 5 group A member 1)
- CPEB1 (cytoplasmic polyadenylation element binding protein 1)
- ARTN (artemin)
- SCRN1 (secernin 1)
- CAPRIN2 (caprin family member 2)
- BAHD1 (bromo adjacent homology domain containing 1)
- NR5A2 (nuclear receptor subfamily 5 group A member 2)
- ZNF83 (zinc finger protein 83)
- CYTH1 (cytohesin 1)
- CBFA2T2 (CBFA2/RUNX1 partner transcriptional co-repressor 2)
- CCDC30 (coiled-coil domain containing 30)
- JADE2 (jade family PHD finger 2)
